CPC017 HEPG2 6H-gbr 13069 dihydrochloride-10.0
Homo sapiens, Enrichr library LINCS L1000 Chem Pert

Set type: genes differentially expressed after treatment with a drug or compound
Resource: https://clue.io/

Up-regulated or higher (48):
ABCC6, ABCC8, ADH5, AMZ2, ANGPT2, ARFRP1, B4GALT1, CALM1, CBFA2T2, CDH3, CDK10, CLCN7, CLPX, DHX9, DSG2, DUSP7, ECEL1, EEF1D, EPS8, ESPN, FBXO11, GNAT1, GNG5, GUCY1B2, HESX1,
HMBS, IMPDH1, ITGB3, KCNK5, KDSR, MARS1, MCOLN1, MOCS2, NAXD, NPBWR2, NR2F6, PDE4DIP, PIK3R3, PMP22, PMPCA, PNLIPRP2, PRKX, PYGL, RACK1, RARB, ST3GAL6, TM4SF1, VIPAS39

Down-regulated or lower (41):
- CACNA1I (calcium voltage-gated channel subunit alpha1 I)
- DTX2 (deltex E3 ubiquitin ligase 2)
- CINP (cyclin dependent kinase 2 interacting protein)
- EPS8L2 (EPS8 signaling adaptor L2)
- KCNMA1 (potassium calcium-activated channel subfamily M alpha 1)
- CHML (CHM like Rab escort protein)
- CRHR2 (corticotropin releasing hormone receptor 2)
- AFF1 (ALF transcription elongation factor 1)
- NALF1 (NALCN channel auxiliary factor 1)
- ZYX (zyxin)
- CCDC33 (coiled-coil domain containing 33)
- API5 (apoptosis inhibitor 5)
- CENPS (centromere protein S)
- DOCK6 (dedicator of cytokinesis 6)
- CACNG4 (calcium voltage-gated channel auxiliary subunit gamma 4)
- ZSCAN12 (zinc finger and SCAN domain containing 12)
- ATG3 (autophagy related 3)
- C2CD2L (C2CD2 like)
- CCDC40 (coiled-coil domain 40 molecular ruler complex subunit)
- ATP5MJ (ATP synthase membrane subunit j)
- ESR1 (estrogen receptor 1)
- PRPF4 (pre-mRNA splicing tri-snRNP complex factor PRPF4)
- IL13RA1 (interleukin 13 receptor subunit alpha 1)
- CEND1 (cell cycle exit and neuronal differentiation 1)
- AQP1 (aquaporin 1 (Colton blood group))
- NPR2 (natriuretic peptide receptor 2)
- RBCK1 (RANBP2-type and C3HC4-type zinc finger containing 1)
- P2RY14 (purinergic receptor P2Y14)
- SPAG7 (sperm associated antigen 7)
- ZZEF1 (zinc finger ZZ-type and EF-hand domain containing 1)
- ZSCAN16 (zinc finger and SCAN domain containing 16)
- SMC3 (structural maintenance of chromosomes 3)
- CHP2 (calcineurin like EF-hand protein 2)
- CHRNA3 (cholinergic receptor nicotinic alpha 3 subunit)
- CHD8 (chromodomain helicase DNA binding protein 8)
- STK38 (serine/threonine kinase 38)
- BLTP1 (bridge-like lipid transfer protein family member 1)
- ACSF2 (acyl-CoA synthetase family member 2)
- DCPS (decapping enzyme, scavenger)
- CCNC (cyclin C)
- HUWE1 (HECT, UBA and WWE domain containing E3 ubiquitin protein ligase 1)
